PE-39-HL72_1uM
Homo sapiens, Harmonizome dataset NIBR DRUG-seq U2OS MoA Box Gene Expression Profiles

Dose=1uM, 8-(1-Naphthalenylmethyl)-4-oxo-1-phenyl-1,3,8-triazaspiro[4.5]decane-3-acetic acid Methyl Ester, OPRL1 (Nociceptin Receptor) agonist targeting OPRL1 (Novartis, 9803475)

Link: https://pubchem.ncbi.nlm.nih.gov/compound/9803475
Set type: drug perturbation
Association: gene-drug perturbation associations by differential expression of gene following drug perturbation
Measurement: gene expression by RNA-seq

Increased expression (1):
- RNF181 (ring finger protein 181)
